LHX1 KO MOUSE GSE7257 CREEDSID GENE 325
Mus musculus, Enrichr library TF Perturbations Followed by Expression

Study: GSE7257
Set type: genes differentially expressed after knockdown, knockout, mutation or overexpression of the named gene
Resource: http://www.ncbi.nlm.nih.gov/geo/

Up-regulated or higher (283):
Nfu1, Hs3st6, Ywhae, Ndufc1, Ogfod3, Rpl8, Col18a1, Gng5, Zmpste24, Tsc22d1, Igf2, Sfrp2, Tacc2, Unc5c, Ttc13, Snap47, St6gal1, Rps21, Mfge8, Eif3f, Slc25a39, Sptan1, Creg1, Gba1, Eif3i,
Cks2, Rpl23a, Rps15, Akap12, Fgfrl1, Cnpy4, Pdgfc, ADH1A, Emc3, H2az2, Hacd2, Rps27a, Mylk, Fau, Polr2b, Psma2, Fzd7, Ifi30, Spry1, Ckap4, Pigo, Rpl26, Cdipt, Incenp, Clic4,
Dap3, Rcn2, Rpl4, Emc10, Hspd1, Trmt112, Fhip2b, Cdh4, Nckap1, Pdpn, Cox7a2, Tomm6, Plp2, Igfbp5, Nucb1, Prom1, Igfbp4, Cmip, Rps29, Smarcd2, Sorl1, Phf5a, Ahcy, Osbpl2, Hax1,
Mcm3ap, Tspan13, Serpinh1, Bambi, Rpl36al, Poglut2, Pole, Cox6b1, Naxe, Rhou, Rer1, Elmod2, Mogs, Crybg3, Rpl18a, Rpl35a, Pnp, Igsf8, Ubc, Ndufa1, Atp5f1d, Uqcr11, Pdgfa, Cox5a, Pebp1,
Tmem14c, Gnai2, Ackr3, Rpn2, Spats2, H2ax, Ptma, Hexa, Ndufc2, Rcn1, Tmem147, Mmp2, Mdh2, Zfp647, Lrwd1, Pxdn, Lhfpl2, Ctsl, Cdk4, Mcm7, Vkorc1, Idh3g, Rcn3, Eif3d, Txndc15,
Clptm1l, Polrmt, Gas1, H19, C1qtnf12, Rps17, Tmx2, Dad1, Rnf26, Atp5mf, Qdpr, Elp5, Uba52, Eif3k, Atp6v0c, Ppp2r1a, Cachd1, Rundc3b, Ndufa13, Atp6v0d1, Pdia5, Tmem132a, Rpl7a, Krtcap2, Sar1b,
Atp6v0e, Hoxd10, Rps23, Fbxl20, Ppib, Mdk, Pigq, Cdh2, Pik3r4, Tmx1, Rps28, Rplp2, Dync1h1, Ngdn, Arl6ip1, Golm1, Col4a2, Phgdh, Bex3, Cd81, Npc2, Pgd, Ergic3, Tecr, Rpn1,
Bmp4, Tmsb10, Fzd2, Calr, Pbx3, Tmem176a, Cfl1, Pdcd5, Dusp9, Spata13, Ptprf, Crabp2, Park7, Fn1, Tspan3, Scara3, Edf1, Stt3b, Nt5dc2, Hsd11b2, Cyb5r1, Pqbp1, Tmbim6, Ube2c, Nr2f1,
Tenm4, Csrp2, Rps10, Tmem131, Cnksr3, Naa38, Cggbp1, Slc12a2, Ndufa3, Entpd4, Laptm4b, Spint2, Rdh10, Ifitm2, Unc50, Npy, Trim28, Ndufb7, Foxc2, Tm2d2, Sel1l3, Impdh2, Rnf145, Hnrnpa0, Cpm,
Eif3c, Slit2, Prpsap1, Gpx6, Cops9, Tmem176b, Myl12b, Nup37, Mboat2, Ube2h, Tmem178, Hunk, Samm50, Vegfc, Dsp, Shisa5, Oser1, Wnt4, Sqle, Grn, Bmper, Hdac6, H2bc13, F2r, Paip2,
Slc25a3, Uqcrc1, Plin2, Rhoq, Uncx, Jund, Poglut1, Higd2a, Dhcr7, Wfdc2, Cox5b, Cpsf1, Gapdh, Pom121, Nono, Higd1c, Ift140, Scube3, Srsf4, Creld2, Hyal2, Ero1a, Tmem98, Ldhb, Trim25,
Cox6c, Atp5f1a, Iqgap1, Shroom3, Trip6, Cited2, Alg8, Cox6a1

Down-regulated or lower (248):
Acat1, Actr3, Adnp, AHSA2P, Ano1, Anp32b, Ap1s2, Aplnr, Appl2, Arglu1, Armc10, Atad3a, Atp10d, Atp5f1c, Atp5mc3, Atp6v1f, Atp6v1g1, Basp1, Bex1, Brix1, Btbd1, Cadps2, Calb1, Cbfb, Ccnd1,
Ccnl1, Cct6a, Cct7, Cdca7l, Cers5, Chchd2, Chtop, Cldn5, Clk1, Clu, Cmpk1, Cnbp, Col1a2, Col3a1, Cpne1, Cthrc1, Ctnnbl1, Ctps1, Cul1, Cyb5a, Dctd, Ddx39a, Ddx5, Dhx15, Dhx40,
Dkc1, Dkk1, Dll1, Dmac1, Dnajb11, Dnajc10, Dnajc9, Donson, Drosha, Dstn, Dtymk, Dut, Eci2, Efemp1, Egr1, Eif2s1, Eif4a2, Eif5, Emc2, Emg1, Emx2, Ezh2, Fam111a, Fdx1, Fkbp3,
Fnbp1l, Frmd4a, Fstl1, Gcsh, Ggh, Gid8, Gjc1, Glod4, Cycs, Gmnn, Gng10, Gnl3, Golga7, Gpc3, Gps1, H3f3b, Haus3, Hdac2, Hgh1, Hint1, Hmgb1, Hmgb3, Hmgn1, Hnrnpa3, Hnrnpdl,
Hnrnph1, Hnrnpk, Hsp90b1, Hspe1, Hsph1, Htra2, Ifrd1, Ints11, Ints6l, Irx3, Ivns1abp, Jag1, Klhdc2, Lama1, Lgals1, Lhx1, Lratd2, Lrrc8d, Lyar, Lztr1, Mad2l1, Manf, Mat2a, Mest, Mir17hg,
Morf4l1, Moxd1, Mppe1, Mrpl11, Mrpl39, Mtm1, Myh10, Naa20, Naxd, Nek9, Nifk, Nipsnap3b, Nme2, Nop56, Nup107, Nxt1, Pabpn1, Pcbd1, Pcna, Pfdn4, Pigf, Pgk1, Piezo1, Pip4p2, Pkdcc,
Postn, Ppid, Ppm1b, Ppp4c, Pptc7, Preb, Prnp, Prpf19, Psat1, Psma5, Psma7, Psmb4, Psmb5, Psmd14, Lars1, Pus7, Rab11a, Rab9, Ran, Rbbp7, Rpl10a, Rpl11, Rpl14, Rpl15, Rpl17,
Rpl19, Rpl27, Rpl28, Rpl31, Rpl34, Rpl6, Rplp1, Rprm, Rps13, Rps19, Rps2, Rps25, Rps7, Rrm2, Rrs1, Ruvbl1, S100a16, Selenop, Serbp1, Sgpp2, Sh3gl3, Shisa3, Siva1, Slbp, Slc25a36,
Slc37a4, Slc40a1, Smim15, Snhg1, Snhg5, Snhg6, Snhg8, Snord104, Snord47, Snrpe, Snx17, Sptssa, Srsf3, Srsf5, Srsf7, Srsf9, Ssr3, Ssrp1, Stub1, Stx7, Sumo1, Tab3, Tcp1, Thap12, Timm10,
Timm23, Tipin, Tmem234, Tmem87a, Tmsb4x, Tpm4, Tril, Tsr1, Uba2, Ubxn1, Ufc1, Uqcrb, Uqcrc2, Vdac1, Vdac3, Wdr11, Wdr3, Xist, Yeats4, Ythdc1, Zfand6, Zranb2, Zwilch
